Organism: Homo sapiens
Source: Harmonizome dataset NIBR DRUG-seq U2OS MoA Box Gene Expression Profiles
Set type: drug perturbation
Association: gene-drug perturbation associations by differential expression of gene following drug perturbation
Measurement: gene expression by RNA-seq

Increased expression (10):
- S100A2 (S100 calcium binding protein A2)
- SNU13 (small nuclear ribonucleoprotein 13)
- MT2A (metallothionein 2A)
- TMSB10 (thymosin beta 10)
- S100A11 (S100 calcium binding protein A11)
- RHOB (ras homolog family member B)
- RHOA (ras homolog family member A)
- OCIAD2 (OCIA domain containing 2)
- IER3 (immediate early response 3)
- TIMP1 (TIMP metallopeptidase inhibitor 1)

Decreased expression (2):
- CPA4 (carboxypeptidase A4)
- PCLO (piccolo presynaptic cytomatrix protein)

Gene list: MA-43-MR37_0.1uM
Dose=0.1uM (Novartis)
